Gene set: Silodosin_COLO 205
Species: Homo sapiens
Database: Harmonizome dataset Tahoe Therapeutics Tahoe 100M Perturbation Atlas
Description: Silodosin perturbation in COLO 205 cell line (Tahoe Therapeutics)
Set type: drug perturbation
Association: gene-drug perturbation associations by differential expression of gene following drug perturbation
Measurement: gene expression by RNA-seq

Increased expression (100):
ARHGAP26, SNTB1, GMDS, SORBS1, CHST11, PTBP3, STAT1, PARP14, DSCAM, UBAC2, IFNGR1, DNAJC3, RUNX1, MSI2, TBL1XR1, IGF1R, NEBL, ETV6, ZNF652, SSH2, RNF43, PHIP, ARFGEF1, BCLAF1, AFF1,
ASPH, TMEM39A, KIF16B, PTK2, HBS1L, ATXN1, B4GALT5, CYP3A5, PTPRJ, DUSP16, AGAP1, GIGYF2, TRIO, SMG1, PDZD8, SLC2A1, SETX, MACF1, OGT, LRBA, DDX60, VCL, UTY, SPRED1, EIF4G3,
TNIK, YEATS2, LPP, UBR5, NR6A1, TXNRD1, TM9SF2, UBA6, ERRFI1, LMTK2, MED13, FNDC3A, VPS13B, STEAP2, SMG7, TMEM161B, UBL3, LY75-CD302, SPTY2D1, SYNGAP1, GFPT1, PTEN, BIRC6, DST, TC2N,
RMND5A, RABGAP1L, SMYD3, EIF3A, ARL15, BIRC3, FAT1, DDX17, NUFIP2, ADAM10, ARHGEF7, NBAS, FNIP1, SF3B1, IQGAP1, GLS2, PAN3, MINK1, ALG11, R3HDM2, MTMR3, DIAPH1, TCERG1, IL20RA, RAB22A

Decreased expression (100):
- TPT1 (tumor protein, translationally-controlled 1)
- B2M (beta-2-microglobulin)
- GAPDH (glyceraldehyde-3-phosphate dehydrogenase)
- HLA-B (major histocompatibility complex, class I, B)
- NDRG1 (N-myc downstream regulated 1)
- PTMA (prothymosin alpha)
- HSPA5 (heat shock protein family A (Hsp70) member 5)
- H1-0 (H1.0 linker histone)
- MT2A (metallothionein 2A)
- TMSB10 (thymosin beta 10)
- RPL35A (ribosomal protein L35a)
- FTL (ferritin light chain)
- ZKSCAN1 (zinc finger with KRAB and SCAN domains 1)
- PKM (pyruvate kinase M1/2)
- IFI6 (interferon alpha inducible protein 6)
- RPL23 (ribosomal protein L23)
- RPS8 (ribosomal protein S8)
- SLC38A1 (solute carrier family 38 member 1)
- RPS3 (ribosomal protein S3)
- RPL37 (ribosomal protein L37)
- EIF1 (eukaryotic translation initiation factor 1)
- RPLP1 (ribosomal protein lateral stalk subunit P1)
- RPL19 (ribosomal protein L19)
- RPS27 (ribosomal protein S27)
- LYZ (lysozyme)
- LCN2 (lipocalin 2)
- RPL26 (ribosomal protein L26)
- RPL34 (ribosomal protein L34)
- RPS6 (ribosomal protein S6)
- EGR1 (early growth response 1)
- HLA-A (major histocompatibility complex, class I, A)
- SCD (stearoyl-CoA desaturase)
- ANXA2 (annexin A2)
- CSTB (cystatin B)
- RPS12 (ribosomal protein S12)
- TPI1 (triosephosphate isomerase 1)
- C6orf132 (chromosome 6 open reading frame 132)
- RPS24 (ribosomal protein S24)
- ELF3 (E74 like ETS transcription factor 3)
- IFI27 (interferon alpha inducible protein 27)
- RPL7A (ribosomal protein L7a)
- IFITM3 (interferon induced transmembrane protein 3)
- KRT19 (keratin 19)
- RPL12 (ribosomal protein L12)
- SP100 (SP100 nuclear body protein)
- PRRC2C (proline rich coiled-coil 2C)
- GOLGA4 (golgin A4)
- XAF1 (XIAP associated factor 1)
- RPS19 (ribosomal protein S19)
- CALR (calreticulin)
- GNAS (GNAS complex locus)
- HLA-C (major histocompatibility complex, class I, C)
- AHNAK (AHNAK nucleoprotein)
- ERC2 (ELKS/RAB6-interacting/CAST family member 2)
- NT5C3A (5'-nucleotidase, cytosolic IIIA)
- ERO1A (endoplasmic reticulum oxidoreductase 1 alpha)
- MUC20 (mucin 20, cell surface associated)
- PGK1 (phosphoglycerate kinase 1)
- KLF6 (KLF transcription factor 6)
- RACK1 (receptor for activated C kinase 1)
- RNF149 (ring finger protein 149)
- AREG (amphiregulin)
- RPL37A (ribosomal protein L37a)
- S100A6 (S100 calcium binding protein A6)
- RBCK1 (RANBP2-type and C3HC4-type zinc finger containing 1)
- WSB1 (WD repeat and SOCS box containing 1)
- MT1X (metallothionein 1X)
- FN1 (fibronectin 1)
- FAM162A (family with sequence similarity 162 member A)
- RPS27A (ribosomal protein S27a)
- NIPBL (NIPBL cohesin loading factor)
- RPL18 (ribosomal protein L18)
- UQCRB (ubiquinol-cytochrome c reductase binding protein)
- HLA-E (major histocompatibility complex, class I, E)
- UBC (ubiquitin C)
- S100A10 (S100 calcium binding protein A10)
- PERP (p53 apoptosis effector related to PMP22)
- LOC102724023 (glutamine amidotransferase class 1 domain containing 3B)
- IGFBP3 (insulin like growth factor binding protein 3)
- SPATA13 (spermatogenesis associated 13)
- NACA (nascent polypeptide associated complex subunit alpha)
- RAB7A (RAB7A, member RAS oncogene family)
- RPS29 (ribosomal protein S29)
- MKI67 (marker of proliferation Ki-67)
- RPS13 (ribosomal protein S13)
- RPL31 (ribosomal protein L31)
- TMPRSS4 (transmembrane serine protease 4)
- TOP2A (DNA topoisomerase II alpha)
- MTDH (metadherin)
- S100A9 (S100 calcium binding protein A9)
- CALM1 (calmodulin 1)
- RPS16 (ribosomal protein S16)
- ISG15 (ISG15 ubiquitin like modifier)
- TMEM165 (transmembrane protein 165)
- WDR45B (WD repeat domain 45B)
- RPL27 (ribosomal protein L27)
- TFF3 (trefoil factor 3)
- IER3 (immediate early response 3)
- GCC2 (GRIP and coiled-coil domain containing 2)
- P4HB (prolyl 4-hydroxylase subunit beta)
